Gene list: Nifenazone
Species: Homo sapiens
Database: Enrichr library LINCS L1000 Chem Pert Consensus Sigs
Set type: genes differentially expressed after treatment with a drug or compound
Resource: https://maayanlab.cloud/sigcom-lincs/#/Download

Up-regulated or higher (245):
PLXNA1, RNH1, SLC6A8, DNAJC9, CTSZ, NUP37, ARHGAP32, TRAPPC6A, USP9Y, PLEKHF2, NANS, SLC2A3, SPINK1, SNAI2, DEFA5, MRPL18, ZNF395, AKR1C3, ETNK1, DRAM1, AP3B1, QPCT, MMP12, ANPEP, SORL1,
DIPK1A, TOP2A, TUBB2B, ATXN1, SLC35D2, GRB7, MKNK1, CALB1, LRRC19, NFKBIB, EIF1AY, CD22, CLCA1, ANXA13, TFRC, CHPT1, BLNK, AK4, PDGFRA, IL17RB, SERPINA3, FABP1, SCD, PLGRKT, NDUFB5,
ROBO1, HSD11B2, GREM1, SULF1, SLC38A1, THBS2, VEGFA, KRAS, MYBL1, LYZ, SI, CEMIP, DDIT4, CA8, RANBP1, MRPL35, POLR2I, SPINK4, HK2, CXCL9, PSMA5, NDRG1, ATG3, CANT1, PAX5,
ACAT2, MRPS16, UGT8, MRPL40, TPD52, P2RX5, VDR, CENPU, BAALC, TNFRSF21, CAMK2N1, ENPP2, BAG3, PTGER2, SERP1, HSPA2, QSOX1, PRPF4, TMEM230, WIF1, TAF9, IPO13, PCK1, GASK1B, NDUFA8,
ERP44, SERPINB6, DHTKD1, P4HA1, AKAP1, TXN, TBX3, TNFRSF11B, APOO, CKS2, MRPL16, EGF, MS4A12, SEC24D, SLC12A2, TOM1L1, CCNB1, IFRD2, HOXB7, KNTC1, GK, STAR, FBXO21, TMEM268, PIGN,
ADAMDEC1, ASB13, HERPUD1, MME, ADAM12, KDM5D, GNS, IGFBP5, DDX3Y, MOG, HSPA4, SPIB, SATB2, OSBPL1A, UGT2B17, POGLUT2, HEPH, HPGD, HS2ST1, SMPDL3A, MDFIC, MMP11, DHRS2, RPS4Y1, SLC30A5,
AUH, STAT5B, BPHL, ETHE1, AMIGO2, MRS2, DEPTOR, SETD2, WNT5A, GZMB, CCNB2, RACGAP1, MOBP, BET1, CRELD2, SLC1A4, KCNN4, SSR1, CDC25B, LCMT1, TXNDC9, VLDLR, PCNA, CDCA3, BCAS1,
SLC7A11, CEMIP2, UGDH, CNN1, NCALD, EFHD1, PTGS2, ZNF277, STAP1, HEY1, MUC2, TRIM22, LHFPL2, FAM114A1, LGALS4, GPA33, LMCD1, ERBB3, TOX3, TCL1A, PRPS2, SMYD2, GTPBP8, GALNT7, TRH,
SEMA3C, WFDC1, ITGAE, TRIM2, ACTG2, CCNG2, AHR, ITGB3BP, HLA-DQA1, SLC31A1, CBLB, REG1A, PLA2G4A, KRT20, ACTA2, CCL5, SHB, GJA1, SULT1C2, SNX10, CA12, CEACAM1, ZG16, GSTT1, EDN3,
ISG20, SET, MAP7, P3H2, NEBL, IL1R1, DNAJC12, PLD1, BTK, PRAME, CRIP1, PLCB1, SERPINE2, BTG1, CLEC2B, SLC2A5, RAD51AP1, CHN1, COL15A1, DNM1L

Down-regulated or lower (247):
ACKR3, ADGRA3, AFF1, AHNAK2, AKR1B1, ALDH1A3, ANO1, ANXA3, ANXA5, AP1S2, APOA2, ARAP3, ARG1, ARG2, ARHGAP29, ARHGEF10, ARMCX1, ARMCX2, ARMCX3, ARMCX6, ASPN, ASS1, ATP6V1B2, ATP8B1, AXL,
BANK1, BGN, BMP2, BPGM, C1QA, C1QB, C3, CALCB, CAMK1, CCDC86, CCDC92, CCL4, CCN2, CD14, CD163, CD1C, CDA, CDH6, CDO1, CFB, CHRDL1, CLGN, CLU, COL18A1, COL4A1,
COL4A6, COX7A1, CPVL, CRISP3, CRK, CST6, CXCL14, CXCL2, DBN1, DDAH2, DKK1, DPT, DUOX1, DUSP5, DVL1, EFHD2, EFNB2, EGR1, EGR2, ELK3, ELN, EML3, EMP3, ENPP1, EPHA2,
EPHA3, EPHB2, F2R, F2RL1, F7, FABP5, FBXO2, FBXW12, FCGR3B, FERMT2, FEZ1, FIS1, FKBP1B, FOLR1, FRZB, FSTL1, FUS, FXYD1, G0S2, GALNT3, GNAS, GNB2, GPX1, GPX3, GRK5,
GSPT2, GUK1, HAUS2, HBD, HLA-C, HMGN3, HOOK2, HOPX, HSPG2, ICAM2, IER3, IFI27, IGF2BP3, IGFBP6, ITGB1, ITGB2, ITPR3, JAG2, KANK2, KCNK3, KDM6A, KLK10, KLK7, KLK8, KRT17,
KRT5, KRT6A, KRT7, LAMC1, LAMC2, LAPTM4B, LCN2, LDOC1, LMO3, LSM5, LTBP3, LTF, LY6D, LY6E, LYPD1, MAFB, MAGEB2, MAGED1, MCOLN1, MET, MFAP2, MFAP4, MPRIP, MS4A6A, MSLN,
MSN, MT1E, MUC16, MXRA5, NAMPT, NDRG4, NES, NFATC3, NFKB2, NGFR, NKX3-1, NLRP2, NOTCH3, NPTX2, NPY, NR2F2, PDGFRL, PDLIM4, PDZK1IP1, PJA1, PKIA, PLD3, PLEC, PLK2, PNMA1,
POR, PPBP, PPL, PPP4R1, PRDX2, PRKD2, PTN, PUDP, PXDN, RAC2, RAP2B, RASA1, RBP4, RBPMS, REC8, REEP1, RET, RGS4, RGS5, RHOD, RND3, RPIA, RRAGD, RRBP1, RSAD2,
S100A12, S100A2, S100A9, SCARA3, SDCBP, SELENBP1, SELENOP, SERPING1, SFN, SLC35F2, SLC35G2, SLC43A3, SLIT2, SLPI, SMC1A, SMTN, SNCA, SNX7, SORBS3, SPRR1B, ST6GAL1, STARD13, STEAP3, STS, STUB1,
SUB1, SYT1, TACSTD2, TAX1BP3, TCF7L1, TGFB1, TGFBI, TGM2, TM7SF2, TNFAIP2, TNFSF10, TOMM34, TPPP3, TRIM58, TRIP6, UBA1, WASHC4, YME1L1, ZBED2, ZBTB18, ZFP36L1, ZNF423
